Organism: Homo sapiens
Source: Harmonizome dataset LINCS L1000 CMAP CRISPR Knockout Consensus Signatures
Set type: gene perturbation
Association: gene-gene associations by differential expression of gene A following perturbation of gene B
Measurement: gene expression by L1000 assay

Increased expression (250):
WDR7 LTF IKBKE CD52 TSPAN31 FABP7 FCGBP EVI2A SSBP2 ANXA1 TAGLN2 COX7B GSTO1 MAL COMMD10 TXNL1 WASHC4 TMEM14B GALNT6 CXCL8 SRGN CHI3L1 ID4 CYBB GMFG
PEG3 BCL2A1 TM9SF3 CD48 CTSS GATM LGALS13 GGH LXN LY96 CDCA4 LAPTM5 RPA3 EMP1 RGS10 HOPX PADI2 PMP2 CHI3L2 RSL24D1 GLIPR1 TSPAN6 GYPC LYZ PDE4B
F2R C1orf54 SERPINB9 MMP12 TMEM230 LPAR6 LCP1 MAGT1 ARMCX2 DRC9 ATP10B EAPP CD53 RBM3 DOK5 SELL DDX11 SRPX2 GNA13 TMEM100 KLRB1 CLDND1 CYP1A1 KRCC1 PXMP2
PLP1 CSRP3 ATP6V1D PKIA AZIN1 CNTN1 CDS1 PSMD10 ADORA2B RPRD1A CETN2 PLPBP MLF1 IARS2 ITGAE MRPS33 ARHGAP15 NDUFS4 CDH3 ATP5F1C ARPC3 ME2 TREM1 CD99 SLC5A6
SLC4A4 CCNA2 CAPZA2 RARRES1 ARHGEF6 MAT2B KCTD20 MGST3 LARS1 YIPF5 MAGEH1 DHRS3 ADPRM LPXN GABRP ARL3 CRK MUC5AC SSR1 IQGAP2 PLAUR NUDT21 PLA2G2A CSF2RB NEBL
CRBN PLIN3 TMEM255A B3GNT2 SELENOT C7 ANG SCARB2 CCR5 S100B SELENOW SNRPD2 TM6SF1 SPARC DCK ITGB3 HIGD1A MED6 DNTT AP1S1 PITX3 LRRN3 KCNJ2 AQP9 ARHGDIB
ABCG2 RLIG1 CDO1 MUC4 ANXA2P2 RCBTB2 RPS4Y1 ADH1B GAP43 VSIG4 C3AR1 SKIC8 EXOC5 SMAD4 TFRC NME5 AK4 PDE8B BPIFA1 ZDHHC6 DAZAP2 MPO IFT52 LSM1 PLIN1
FAR2 MRPS28 FCGR2B SKP1 CANX ACP6 LMAN1 CKS2 H2AC25 IL1B METRN ESD IER3IP1 PLSCR4 MAB21L2 HNMT ZC2HC1A NQO1 NDUFB1 CD59 MAD2L1 UXT POT1 TUBB2A PTPRZ1
CHMP1B FUT8 HPF1 MYL12B PEX2 DUOX2 HSBP1 CEL BAALC CLDN7 CCR1 CLCA1 SERPINB1 ID3 ABLIM1 FCN1 PIN1 TIMM8B SRSF1 CDC42 LST1 RPL35 RGS1 GABARAPL2 SELENOF
PIGN POLE2 SNRPG ATP5PD SRC ATP5MJ CHMP5 F3 EFEMP1 ZNHIT3 LAMTOR3 NMB THYN1 ALOX5AP S100A8 SDHD TXN TMED10 NCOA4 ZNF665 ADAM19 PCNA SLC35A5 GIMAP5 RPS14P3

Decreased expression (248):
MAP7, SPRED2, CRISPLD2, CXCL14, TSPAN4, CXCL9, SQSTM1, PLXNB2, DNMT3A, BCAT2, MAGEA3, ADCY1, AEBP1, AQP3, ADCY9, PRAME, SLC38A1, COMP, P3H2, TXLNA, HSPA1A, BRD4, RABEP2, TBC1D16, LPCAT1,
TSPYL5, SLCO4C1, BASP1, SKIC2, LAMA5, LY6E, SMTN, KRT17, KIAA0930, ADAMTS1, DKFZP586I1420, ALDH8A1, CDC42EP3, COL16A1, SLC39A14, HOXC10, PRKCZ, MTCL1, YBX3, STK26, FARP1, TAP1, IDO1, SLC20A1, HMGN3,
PHIP, SFN, CLGN, SERPINI1, OSR2, SCUBE2, EPS8L2, NCOR2, TNFRSF10B, PERP, TSC2, AKR1C1, DNAJA3, CACNA2D2, MPRIP, KRT14, SPOCK1, ASS1, ANKRD11, PLXNA1, AKAP8L, TPSAB1, FBLN1, FGFR3, UBR4,
MET, TES, ACADVL, COL4A5, PTGS2, FBLN2, ODC1, MN1, ELN, MICAL1, GAS6, LPIN1, PNN, H2BC12, RERE, WT1, VCAM1, RET, SPATA20, DDAH1, LAMB1, SLC3A1, IGSF3, NDRG1, MAST4,
DNAJB2, MGRN1, ACTN4, STK25, SLCO3A1, SF3B2, SRRT, OBSL1, PILRB, CST1, GALNT14, PMP22, LTBP2, DVL1, NDUFV1, CYP26B1, CDK11A, CCN3, PRKCSH, KRT16, EIF3B, DUSP7, SERPINE2, MICALL1, STIP1,
STC1, AP3D1, PLCB3, RETREG2, PDZK1, KANK2, FZD5, NVL, CRTC3, ECM1, ANKRD36, CCL19, LAMP1, IGHMBP2, TNFRSF21, FKBP9, DUS1L, NEAT1, TNFRSF25, CHERP, CTPS1, WARS1, NXN, AGRN, HNRNPM,
ZDHHC11, RBM10, INTS1, ENPEP, NNMT, GTF3C1, PFKM, NFE2L1, NBPF10, ELAC2, SLC6A8, SIK1, ADGRG6, MAPK8IP3, RBCK1, COL4A6, POLR3E, ULK1, PLEC, NOTCH2, APOD, HSPB8, NOP2, ZNF512B, AKT1,
ACO2, PABPC4, COL9A2, EXOC7, CBX1, HIP1R, TUG1, PLXND1, KEAP1, SNRNP70, CCDC88A, RHOD, NADK, PSMD2, NAA60, OSBPL10, CEP131, EHBP1L1, PPL, COL7A1, SLC2A6, KCNK3, SMARCA4, ITGB5, MEIS1,
GRWD1, CXCL13, RGS16, KLF11, SEC14L1, AP2A2, SLC7A5, WDR13, GTPBP1, CDA, ATP2A2, DAAM2, IL6R, EML3, RMND5A, ACIN1, LONP1, HGS, DNAJA1, BCL2L1, C2, TAX1BP3, UBE3B, FOXJ3, VEGFA,
DNMT1, PKP1, CLCN7, USP22, NEFH, ARID1A, IGF1R, DGS2, CTSA, SLC25A44, PKD1, CNOT4, ZNF638, GNA11, MTMR3, PARP12, SIKE1, MLLT3, AKR1C3, DYNLL1, SLC4A2, WDR6, CYFIP2

Gene set: NCS1
neuronal calcium sensor 1. This gene is a member of the neuronal calcium sensor gene family, which encode calcium-binding proteins expressed predominantly in neurons. The protein encoded by this gene regulates G protein-coupled receptor phosphorylation in a calcium-dependent manner and can substitute for calmodulin. The protein is associated with secretory granules and modulates synaptic transmission and synaptic plasticity. Multiple transcript variants encoding different isoforms have been found for this gene. [provided by RefSeq, Jul 2008] (NCBI Entrez Gene Database, 23413)
Link: https://ncbi.nlm.nih.gov/gene/23413
